Set: LJP006 HS578T 24H-QL-X-138-10
Species: Homo sapiens
Database: Enrichr library LINCS L1000 Chem Pert
Set type: genes differentially expressed after treatment with a drug or compound
Resource: https://clue.io/

Up-regulated or higher (142):
TMPRSS3, ZBTB43, SRSF7, PIK3IP1, SOX9, TEX30, JMJD1C, CLK4, NEDD4L, SERPINB5, TBC1D15, MAFF, PDE9A, DUSP5, MYBL1, ZNF274, DSP, RIOK3, RASGRP1, DYRK3, AHNAK2, AGTPBP1, DDIT3, DUSP4, RB1CC1,
DYRK1A, H3-3B, MYC, GEM, SIRT1, COPS2, RSL1D1, IER5, TIPARP, AREG, PPP1R15A, FOXO3, NR3C1, RBBP6, TUT7, ANKRD12, EGR2, AVL9, MMP14, CHI3L1, SFRP1, BTG1, RELB, HDAC9, GATA3,
NBPF10, N4BP2L2, PPP1R10, KLHL24, GADD45B, AMDHD2, TRD, KRCC1, CDKN1A, PARP6, KDM5B, UBR4, RRAGC, ANKRD36B, GALC, TLE1, FZD7, TSPAN5, CHST2, ITGB4, ZBTB16, NT5E, IRS2, CKS2, YTHDF1,
RCAN1, KHDC4, H1-2, CDC34, FOSB, TGIF1, ABCA1, TSPAN4, ZFP36, NR4A2, FOXD1, KLF10, HES1, KYNU, NR4A3, AXIN1, PER2, SRRM2, ZNF451, FOSL1, HMOX1, GADD45A, GNPDA1, FRYL, DUSP3,
CEBPD, DNAJC6, FOXO1, DUSP6, SLC31A2, PTP4A1, LIF, RUNX3, TEX10, ATG2A, ADGRE5, ATF3, RBM34, ZNF217, ANKRD10, YTHDC1, RBKS, SPRY2, NPC1, NR1D2, HP, KLF5, IL6, EGR3, CSNK1D,
ANKRD28, WEE1, CTSV, SATB2, LGALS3, EGR1, RRAGD, EMP1, ARG1, N4BP2L1, ARAP2, FNTA, DNAJB2, KLHL21, STX1A, CCNG2, KIF5C

Down-regulated or lower (230):
ACLY ADA ADAM12 AEBP1 AK1 ALCAM ALDH1A1 ALOX5AP ANOS1 APOC1 ARPC1B ASNS ASPH ATP1B1 B3GALNT1 B3GNT1 BCAT1 BCHE BEX3 BGN BLVRA BNIP3 BST2 CALD1 CALM1
CALU CANX CBS CBX1 CD164 CD24 CD47 CD99 CDC42 CDH2 CEACAM5 CETN2 CFH CFI CHST15 CKAP4 CLIC3 CLU COL1A2 COL3A1 COL5A1 CPE CSRP1 CTPS1 CTSC
CTSZ CXCL10 CYB5A CYP51A1 DAB2 DAG1 DCN DDIT4 DHCR24 DHCR7 DKK3 DPYSL3 EGLN3 EIF4EBP1 ENG ENO1 EPB41L3 FABP4 FADS1 FADS2 FASN FCHSD2 FEN1 FHL1 FKBP11
FKBP14 FKBP1A FSTL1 FXYD5 GASK1B GJA1 GLIPR1 GOLT1B GPD1L GSTA1 GSTM3 GSTP1 HEG1 HMGCS1 HNRNPAB HOPX HOXB2 HS3ST1 HSPA8 HSPB8 ICMT IDH1 IFITM2 IFITM3 IGFBP3
IGFBP5 IGHM IGKC IGL ISYNA1 ITGA4 JCHAIN KDELR2 KDELR3 KRT18 LAMB1 LAPTM4B LAPTM5 LGALS3BP LIMCH1 LIPA LOXL1 LRRC17 LUM LYZ MAGEH1 MANSC1 MAT2A MCM3 ME1
MEIS2 MGP MLEC MLLT11 MRPL19 MSMO1 MYBL2 MYCBP MYH10 NEFH NME1 NME4 NPR3 NR2F2 NREP NT5DC2 NUCB2 OBSL1 OLR1 P4HA1 P4HA2 P4HB PALLD PAPSS2 PCLAF
PCNA PDGFD PDIA3 PDIA4 PDIA5 PDIA6 PECAM1 PGK1 PHGDH PIK3R1 PIR PLBD1 PLOD1 PLOD2 PON2 PPFIBP1 PPIC PPP1R3C PRAME PRDX4 PRPS1 PSAT1 PSME1 PYCR1 QPRT
RAB31 RANBP1 RCN1 RGS1 RGS5 RHOBTB1 ROBO1 RRM2 RSU1 RTN1 SCD SDC2 SEC22B SEL1L3 SERPINE2 SERPINH1 SKP2 SLC1A4 SLC39A14 SLPI SMCO4 SPARC SPP1 SPTSSA SQLE
SRGN SSR1 STXBP6 SULF1 TARS1 TCF4 TCIM TMED2 TMEM109 TMEM14A TMEM45A TMEM47 TMEM97 TMSB15A TMX1 TNFSF10 TNS1 TPM1 TPM2 TSPAN13 TUBB TUSC3 TWF2 TXNDC15 TYMS
UXS1 VCAN VKORC1 VLDLR WNT5A
